Organism: Homo sapiens
Source: Enrichr library RNAseq Automatic GEO Signatures Human
Set type: genes differentially expressed between conditions of a GEO RNA-seq study

Up-regulated or higher (250):
TENM2 ABCB10 ADAT1 TBCEL AL135787.1 PTK2 IL13RA2 STAT4 CLOCK BPNT1 AKIRIN1 PALS1 NRXN3 FAT4 CRIM1 CXCL5 MEI4 ARL14EPL CPOX PEX19 AMOTL2 ANKRD13C BMAL2 AREL1 AADAC
ILRUN DNAH11 TENT5A PRRG1 POLR3G GLP2R SDC4 PPP1R15B SERINC1 ENAM PKP2 CYBRD1 SEMA3E WASHC4 GPRC5A SLC35A5 CHMP2B TULP3 UBE2V2 RAB38 STXBP6 MICB SUCNR1 SETD7 RNF121
PHLPP2 DCTD PLS1 TAF1A PDHX LPP RAB17 WDR17 PLK2 PMAIP1 IGFBP3 TGFB2 BPNT2 DCLK1 SMIM13 UBE2J1 ELL2 CDC14B RELN CREM TNPO1 BIRC3 SOWAHC GCC2 ZC3HAV1L
TNIK GNPNAT1 GLIPR1 MIGA1 COL5A2 KATNAL1 RP11-64D22.5 TTC33 VSTM1 KLHL2 PGM2L1 LAMA1 FLT1 CEP97 HIGD1A FAM9B KRT39 EEIG2 CHIC1 VPS33A SLC7A2 ANKRD33B TNFSF18 EVI5 FAM91A1
YTHDF3 PGR FRMD6 RGS18 NCOA7 RPL13AP20 CENPQ CBL TXNRD1 PPME1 MYC ANKRD1 HECA NUP58 TUFT1 UHMK1 INSL4 NIPAL1 ATP6V0A4 CCL20 MINDY2 ROBO1 IL7R COL12A1 TSPAN13
CD69 GNB4 ILDR2 DCAF6 PPIP5K2 SFXN1 YAP1 OTUD4 RCN2 SOD2 SPTY2D1 FBXL17 FITM2 TNKS2 CTH SPRING1 TCAF2 ISOC1 IL6 TTC21B HMGCS1 GXYLT2 PAWR CASP1 ST6GALNAC5
TFEC LIPA SCEL PDE5A UQCC6 CLDN1 KRTAP4-11 CCN2 CLIC5 SH3BGRL2 PDGFD TMEM236 CA13 TMEM38B TMBIM6 ATP6V0A1 GALNT1 EDN1 MITF CYBB VTA1 CXCL8 AASS MCU MTMR6
LIMCH1 CREG1 URGCP-MRPS24 BRWD3 SAMD8 DLD KRTAP2-3 GALC BLOC1S6 ADGRG6 ARL5B CYCS EFR3A KRT80 FAM89A MMP1 HSD17B12 PRKAG2 EIF1AX STARD4 SHOC1 ARSJ NBN ANO2 ARHGEF28
OXR1 DUSP1 NHS GOLT1B IL1RAP TBC1D5 CYP24A1 HSD17B2 SEMA3D ADM UVRAG ATP6AP2 C4orf36 LRRC58 DHCR24 KRTAP4-8 AADACP1 NNMT NRAS PDLIM5 MDFIC CCN1 MTUS1 GPR180 TAX1BP1
ATP6V1A RP2 CALHM5 TMED8 ODAPH RPS6KC1 LCLAT1 AFF1 CD2AP CALCRL DBT UBE2L6 PDE7B FST PCMTD1 GPR65 AREG PLEKHA8 TMEM64 MFAP3 TNFAIP3 MYL12B KRT23 DKK1 EIF4EBP2

Down-regulated or lower (250):
AASDHPPT ABCA1 ABHD12 ACSL4 ADAM10 ADAM19 ADAMTS15 ADAMTS3 ADGRE5 ADIPOR1 AHR AL513122.1 ANTXR2 APCDD1L APOBEC3B ARF6 ARHGAP11A ARHGAP5 ARID1A ARL13B ARL5A ARRDC4 ASB2 ATAD1 ATF2
ATP5PF BBS2 BCL7A BTG1 C1D C5orf24 C6orf120 CALM2 CCNA2 CCND1 CCNE1 CDC27 CDC42EP3 CDK19 CDK8 CHRAC1 CKAP2L CLIC4 CLMP COQ10B COX20 CPNE3 CREBRF CSF3 CTD-2021K4.1
CTSV CYP1A1 CYRIB DCBLD2 DENND5A DNAJC10 EEA1 EGFR EHBP1 ELK3 EML1 ENDOD1 ETV5 EVI2A F2R F2RL1 FAM234B FBN1 FBXO32 FCF1 FCHO2 FNDC3B FOXO3 FOXP1 FTH1
FUT8 G3BP2 GALNT10 GFPT2 GGCX GINS1 GOLM2 GOLPH3 GPD1L GPKOW H1-0 HK2 HMGA2 HMGB3 HMGN2 HSPA13 IFIT1 IFIT2 IGFBP4 IL12A INHBA ITGA6 ITGAV ITGB5 JAG1
JPT1 JUN JUND KANK2 KIF14 KIF2C KLF10 KLF2 KLF6 KLF7 KLF9 KLHL4 KTN1 LAMA3 LAMTOR1 LMBR1 LMTK2 LSM14B LTBP1 LUC7L2 MAD2L1 MAK16 MAP3K1 MAPK6 MARCHF6
MED13L METTL14 MFAP1 MIER3 MMP14 MTPN MYBL1 NCF2 NCKAP1 NCSTN NEDD1 NES NOG NPAS2 NPTN NRDC NRP1 NT5E NUCKS1 NUTF2 OARD1 OSMR P4HA1 PALLD PAN2
PARD6B PARVA PCDH20 PCGF6 PCLAF PDE6D PDGFA PDK4 PEX12 PHF6 PHLDA1 PLAU PLAUR PNRC2 POGK POGLUT3 POLR2C PPM1G PPP1CC PPP1R12A PRPF4 PTGS2 PTPRA PUM2 PXK
PYGO1 RAB14 RAET1L RAP1B RASSF3 RBMS1 RCAN1 RDX RHOB RIN2 RNF13 RTN3 RUNX2 S100A2 S100A6 S1PR3 SEMA7A SEPTIN3 SERPINE1 SERPINE2 SERPINH1 SGMS2 SHCBP1 SIGLEC15 SIX4
SKIL SLC16A14 SLC19A2 SLC37A2 SLC39A6 SLC9A7 SMAD3 SMURF1 SOX9 SPRY2 SPSB1 STAG2 STC1 SYNJ2 TCTN2 TENM4 TGFA THBD TIMP3 TLK1 TMA7 TMED5 TMEM41A TMEM9 TNC
TNFRSF10B TRAPPC6B TRIM37 TSC22D1 TSNAX TTC19 TXNIP UAP1 UBAP1 UBE2D2 UBE2G1 UBR7 UCN2 ULBP2 USP14 VEGFA VEZF1 VIM WDFY1 ZBTB10 ZCCHC14 ZCCHC2 ZDHHC20 ZDHHC7 ZMYND8

Gene list: Methyltransferase Mettl14 Growth Progression GSE81164 1
Study: GSE81164
